Organism: Homo sapiens
Source: Harmonizome dataset Carcinogenome Chemical Perturbation Carcinogenicity Signatures
Set type: small molecule perturbation
Association: gene-small molecule perturbation associations by differential expression of gene following small molecule perturbation
Measurement: gene expression by L1000 assay

Increased expression (9):
- MYLK (myosin light chain kinase)
- STK10 (serine/threonine kinase 10)
- CXCL2 (C-X-C motif chemokine ligand 2)
- SNX11 (sorting nexin 11)
- CCNA1 (cyclin A1)
- TSPAN6 (tetraspanin 6)
- SPON1 (spondin 1)
- GADD45A (growth arrest and DNA damage inducible alpha)
- CBX1 (chromobox 1)

Decreased expression (8):
- PIK3R4 (phosphoinositide-3-kinase regulatory subunit 4)
- MT2A (metallothionein 2A)
- TM9SF3 (transmembrane 9 superfamily member 3)
- PLK2 (polo like kinase 2)
- GNA11 (G protein subunit alpha 11)
- FAM168B (family with sequence similarity 168 member B)
- LDHB (lactate dehydrogenase B)
- YWHAH (tyrosine 3-monooxygenase/tryptophan 5-monooxygenase activation protein eta)

Gene set: CRCGN015_MCF10A_48H:N01
propyleneimine 104.79 um perturbation at 48 h in MCF10A (Carcinogenome)
